# CPC014 VCAP 24H-s1172-10.0

Organism: Homo sapiens
Source: Enrichr library LINCS L1000 Chem Pert
Set type: genes differentially expressed after treatment with a drug or compound
Resource: https://clue.io/

Up-regulated or higher (37):
- CRTC3 (CREB regulated transcription coactivator 3)
- DBH (dopamine beta-hydroxylase)
- LEPR (leptin receptor)
- MEIS3P1 (Meis homeobox 3 pseudogene 1)
- CBLL1 (Cbl proto-oncogene like 1)
- ITGBL1 (integrin subunit beta like 1)
- EPRS1 (glutamyl-prolyl-tRNA synthetase 1)
- NCR3 (natural cytotoxicity triggering receptor 3)
- MAN2B1 (mannosidase alpha class 2B member 1)
- ATF2 (activating transcription factor 2)
- H4C4 (H4 clustered histone 4)
- CDK1 (cyclin dependent kinase 1)
- LHCGR (luteinizing hormone/choriogonadotropin receptor)
- NUBP2 (NUBP iron-sulfur cluster assembly factor 2, cytosolic)
- AKT1 (AKT serine/threonine kinase 1)
- CDKN2D (cyclin dependent kinase inhibitor 2D)
- ITGB2 (integrin subunit beta 2)
- SORBS3 (sorbin and SH3 domain containing 3)
- EIF1AX (eukaryotic translation initiation factor 1A X-linked)
- CRY2 (cryptochrome circadian regulator 2)
- ENTREP3 (endosomal transmembrane epsin interactor 3)
- RFX5 (regulatory factor X5)
- MAP2K2 (mitogen-activated protein kinase kinase 2)
- GRIK1 (glutamate ionotropic receptor kainate type subunit 1)
- ADH5 (alcohol dehydrogenase 5 (class III), chi polypeptide)
- NET1 (neuroepithelial cell transforming 1)
- GHR (growth hormone receptor)
- JMJD7 (jumonji domain containing 7)
- BABAM2 (BRISC and BRCA1 A complex member 2)
- MTMR7 (myotubularin related protein 7)
- USP22 (ubiquitin specific peptidase 22)
- AAK1 (AP2 associated kinase 1)
- AP1S1 (adaptor related protein complex 1 subunit sigma 1)
- ARHGAP19 (Rho GTPase activating protein 19)
- ABCC3 (ATP binding cassette subfamily C member 3)
- AP2B1 (adaptor related protein complex 2 subunit beta 1)
- NBR1 (NBR1 autophagy cargo receptor)

Down-regulated or lower (36):
- AGK (acylglycerol kinase)
- ATP2C1 (ATPase secretory pathway Ca2+ transporting 1)
- BAD (BCL2 associated agonist of cell death)
- BOP1 (BOP1 ribosomal biogenesis factor)
- BTN3A1 (butyrophilin subfamily 3 member A1)
- C2CD2 (C2 calcium dependent domain containing 2)
- CCDC33 (coiled-coil domain containing 33)
- CDADC1 (cytidine and dCMP deaminase domain containing 1)
- CDK16 (cyclin dependent kinase 16)
- CLASP2 (cytoplasmic linker associated protein 2)
- CMAS (cytidine monophosphate N-acetylneuraminic acid synthetase)
- EML3 (EMAP like 3)
- GABRQ (gamma-aminobutyric acid type A receptor subunit theta)
- GPATCH3 (G-patch domain containing 3)
- GPR25 (G protein-coupled receptor 25)
- GRK3 (G protein-coupled receptor kinase 3)
- HFE (homeostatic iron regulator)
- HROB (homologous recombination factor with OB-fold)
- IGFBP1 (insulin like growth factor binding protein 1)
- ITGB5 (integrin subunit beta 5)
- MYL9 (myosin light chain 9)
- NOP14-AS1 (NOP14 antisense RNA 1)
- NPEPL1 (aminopeptidase like 1)
- OGDH (oxoglutarate dehydrogenase)
- OXCT1 (3-oxoacid CoA-transferase 1)
- RAI14 (retinoic acid induced 14)
- REEP4 (receptor accessory protein 4)
- RREB1 (ras responsive element binding protein 1)
- STAT5B (signal transducer and activator of transcription 5B)
- TRAPPC11 (trafficking protein particle complex subunit 11)
- ZNF783 (zinc finger protein 783)
- ZNF787 (zinc finger protein 787)
- ZNF79 (zinc finger protein 79)
- ZNHIT2 (zinc finger HIT-type containing 2)
- ZNHIT3 (zinc finger HIT-type containing 3)
- ZNHIT6 (zinc finger HIT-type containing 6)
